Gene set: Brca1 Carbohydrate Ring Oct1 GSE98831 1
Species: Mus musculus
Database: Enrichr library RNAseq Automatic GEO Signatures Mouse
Study: GSE98831
Set type: genes differentially expressed between conditions of a GEO RNA-seq study

Up-regulated or higher (250):
Abat, Abca7, AC149090.1, Acot1, Acsf2, Actn3, Adam12, Adamts2, Adamts9, Adgrg1, Aebp1, Afap1l2, Agap2, Ahcyl, Ak1, Aldh2, Angptl7, Armcx2, Arsa, Asap3, Asic3, Axin2, Bcl3, Blvrb, Bmf,
Bmp1, Boc, C1qtnf6, C1qtnf7, C1ra, C1rl, C1s1, C2, C3, C4b, Ca3, Cacna1g, Cadm4, Ccdc136, Cd248, Cd55, Cdh11, Cdkn2b, Cdo1, Cdon, Cebpd, Cercam, Cers4, Cfh, Clip3,
Clu, Clybl, Cntfr, Col12a1, Col18a1, Col24a1, Col3a1, Col8a2, Colec12, Cpq, Cpt1a, Cpt1c, Cpxm1, Cpz, Crot, Csad, Csrp2, Cthrc1, Ctsf, Cxcl14, Cybrd1, Dcaf6, Dcn, Dhrs1, Dhrs3,
Dnase2a, Dzip1, Ece1, Ecm1, Lbp, Eln, Enpp5, Entpd5, Ephb2, Ephb6, Ephx1, Ermp1, Ext2, Fam114a1, Fcgrt, Fgfr2, Flot1, Fmod, Fos, Fth1, Gaa, Gas1, Glb1, Glt8d1, Gm8113,
Gnpda1, Golm1, Gpc3, Gpr153, Grb10, Grb14, Gria3, Grn, Gsta3, Gsta4, Gstm2, Gucy1a1, H6pd, Hacd4, Hand2, Hapln4, Hcfc1r1, Heg1, Hic1, Hmgcl, Igdcc4, Igfbp2, Igfbp3, Igfbp5, Igfbp7,
Iglon5, Il11ra1, Il1r1, Il4ra, Ildr2, Islr, Itga6, Itm2a, Itm2b, Kank4, Kcnd1, Kdr, Kiz, Kmt5c, Lama4, Lamb2, Laptm4a, Ldhb, Lgmn, Lgr5, Lifr, Lpl, Lrrc75a, Ltbp3, Maged2,
Man2a2, Man2b2, Manba, Mdfi, Megf6, Mgst1, Mpst, Mtus1, Mxd4, Myl12b, Naga, Naglu, Ndrg2, Ndufv3, Nfatc4, Nkain4, Notch3, Npc2, Npnt, Nrbp2, Nrep, Nynrin, Oaz2, Olfml3, Id3,
Orai2, P4ha1, Pals2, Pank4, Pck2, Pcyox1, Pdk2, Pfkm, Pgm2, Pkdcc, Pld3, Plekha6, Plxna4, Plxnd1, Podn, Podxl2, Ppp2r2b, Prph, Ptprs, Pycr1, Rab3d, Rab7b, Ralgds, Rasl11a, RP24-560O24.2,
S100a16, Sbsn, Scara3, Scube3, Selenom, Selenop, Sema3b, Septin4, Serpinf1, Serping1, Sfrp1, Slc12a6, Slc16a3, Slc22a17, Slc25a23, Slc48a1, Slc6a17, Smad6, Snx32, Socs3, Srpx, St3gal5, St6galnac6, Stard10, Steap4,
Stra6, Susd2, Tent5c, Thbd, Thra, Thsd4, Tmed3, Tmem119, Tmem176a, Tmem176b, Tmem255a, Tmsb4x, Tmtc1, Tnfrsf1b, Trp53inp2, Ube2h, Vdr, Wipf3, Wnt4, Wnt5a, Ypel3, Zcwpw1, Zfp385a, Zfp395, Zfp503

Down-regulated or lower (250):
1700025G04Rik, Abce1, Acsl5, Acta2, Actn1, Adamts1, Adcyap1r1, Afg2a, Aggf1, Aif1l, Akap12, Alg10, Anln, Anxa8, Arpc5, Asap1, Asap2, Atad3a, Atf3, Atic, Bhlhe40, Bop1, Bysl, Cacul1, Cad,
Cald1, Cast, Ccdc86, Ccl2, Ccl20, Ccn2, Cd44, Cdc42ep3, Cdv3, Chd1, Chrnb1, Cluh, Cmah, Col4a1, Col4a2, Ctdp1, Ctsw, Cxcl10, Cyp2s1, Ddx21, Ddx27, Ddx39a, Dhx38, Dkc1, Dpysl3,
Dusp3, Dusp5, Dusp6, E2f7, Ebna1bp2, Eef1e1, Ehd4, Eif1a, Epha2, Epha4, Eps8, Erfe, Errfi1, Ets1, Etv4, Etv5, Ezr, F3, Fasn, Fgd3, Fhl2, Flna, Flnb, Flrt3, Fmnl1,
Ftsj3, Fxyd5, Gart, Gask1b, Gemin5, Glud1, Gnl3, Gpatch4, Gpnmb, Gprc5a, Gsto1, Gtpbp4, Heatr1, Hipk2, Hmga1, Hsd17b12, Hsd17b7, Hspa9, Hycc1, Iffo2, Ifrd1, Ifrd2, Imp4, Inhbb, Itga3,
Jade2, Jag1, Klf6, Klhl30, Kmt5a, Kras, Kri1, Krt7, Krt80, Lamc2, Lats1, Lbh, Ldlr, Lif, Lrig1, Lrrfip1, Maff, Mafk, Mak16, Map1b, Mapk6, Mindy3, Mrip-ps, Msln, Msn,
Mt1, Mt2, Mtmr10, Mtmr12, Mtr, Myadm, Mybbp1a, Mybl2, Myh9, Myo1c, Myof, Naf1, Nat10, Nfkb1, Nfkb2, Nhp2, Nid1, Nip7, Nob1, Noc3l, Nol10, Myc, Nol6, Nol9, Nolc1,
Nop2, Nras, Nrp2, Nsun2, Nuak1, Oasl1, Pa2g4, Pakap, Pard6b, Pcdh19, Pdcd6ip, Pdgfb, Phlda1, Plaur, Plec, Plekho2, Plk2, Pmepa1, Pno1, Ppp1r2, Prkg2, Prmt5, Prss23, Psme3, Ptbp1,
Ptprb, Pum3, Pwp2, Qki, Qtrt2, Rasa1, Rbm19, Rbms1, Rhob, Rnf4, Rpl7l1, Rrp12, Rrp15, Rrp1b, Rrp8, Rrp9, Rrs1, Rybp, Sdad1, Sgk1, Spp1, Sh3bp5, Sinhcaf, Slc20a1, Slc25a25,
Slc2a3, Slc7a5, Smpd3, Snx9, Sod3, Specc1, Spry2, Stk4, Taf4b, Tagln, Tagln2, Tbx18, Tcof1, Tead4, Tgfb1i1, Thbs1, Tigar, Tma16, Tmed5, Tnfaip3, Tnfrsf12a, Tpm3, Trim16, Trip13, Trmt1,
Trmt61a, Tsr1, Uba6, Upk1b, Urb2, Usp10, Utp15, Utp20, Utp4, Vat1, Vcan, Vcl, Vgll3, Wdr3, Wdr36, Wdr43, Wdr46, Wdr74, Xpo5, Ybx3, Yrdc, Ywhah, Zfand2a, Zfp36l2, Zyx
